CRCGN016_MCF10A.WT.HP_24H:O06
Homo sapiens, Harmonizome dataset Carcinogenome Chemical Perturbation Carcinogenicity Signatures

UnTrt perturbation at 24 h in MCF10A.WT.HP (Carcinogenome)

Set type: small molecule perturbation
Association: gene-small molecule perturbation associations by differential expression of gene following small molecule perturbation
Measurement: gene expression by L1000 assay

Increased expression (13):
- NFKBIE (NFKB inhibitor epsilon)
- CNPY3 (canopy FGF signaling regulator 3)
- SNAP25 (synaptosome associated protein 25)
- PSMB10 (proteasome 20S subunit beta 10)
- SUV39H1 (SUV39H1 histone lysine methyltransferase)
- DCUN1D4 (defective in cullin neddylation 1 domain containing 4)
- ZNF395 (zinc finger protein 395)
- STK10 (serine/threonine kinase 10)
- PSMD10 (proteasome 26S subunit, non-ATPase 10)
- FRS2 (fibroblast growth factor receptor substrate 2)
- ID2 (inhibitor of DNA binding 2)
- GTPBP3 (GTP binding protein 3, mitochondrial)
- RUVBL1 (RuvB like AAA ATPase 1)

Decreased expression (13):
TXNDC9, GDF15, BASP1, TUBB6, MSMO1, ACAA1, STXBP2, SQSTM1, CXCL6, UNC50, ERBB2, PFN1, ALDOC
